Organism: Homo sapiens
Source: Enrichr library LINCS L1000 Chem Pert Consensus Sigs
Set type: genes differentially expressed after treatment with a drug or compound
Resource: https://maayanlab.cloud/sigcom-lincs/#/Download

Up-regulated or higher (244):
AAMDC, ABAT, ABCA7, ABCF3, ABHD3, ACAD8, ACOT7, ACSF2, ADARB1, ADCY9, ADD3, ALDH4A1, ALDOB, ALDOC, AMDHD2, ANOS1, ARHGAP29, ARHGEF18, ARL3, ARL6IP5, ATG2A, ATP6V0D1, BLVRA, BNIP3L, BSG,
BST2, CA2, CALCOCO2, CAP1, CAPZB, CCND3, CD55, CD9, CDIPT, CDK2AP2, CDKN1A, CDKN1C, CETN2, CHKA, CHST12, CIB1, CITED2, CKB, CLEC16A, CORO1A, CPD, CSRP1, CTR9, CTSA, CTSV,
CYB5R1, CYFIP2, DCTN3, DGKZ, DHCR7, DHRS2, DLD, DLK1, DNAJB1, DNAJC6, EAF2, EIF5A, ESYT1, FADS3, FAM117A, FBLN5, FDFT1, FKBP1B, FOSB, FOXO4, FUCA1, FYB1, G6PD, GABARAPL2, GADD45B,
GALNT2, GAS1, GCA, GCDH, GCH1, GLRX, GM2A, GNAI2, GOLGA7, GPD1L, GPN3, GPR137B, GRN, GSDMB, GSN, GUK1, HDAC1, HEBP1, HECA, HIBCH, HMG20B, HMGCS1, HMOX1, HPCAL1, HSPA1A,
ID2, IDI1, IFI27, IFI6, IFIT1, IFT20, IFT57, IL2RG, IL32, INHBA, INSIG1, IQGAP2, IRF7, ISG15, ITM2A, ITM2C, JPT1, JUNB, KCTD5, L1CAM, LGALS1, LGMN, LIPA, LPIN1, LRCH4,
LTA4H, MAGEB2, MAN2B1, MAP1LC3B, MAPKAPK2, MAST3, MCOLN1, MDH1, MGST3, MICAL1, MLF1, MPC1, MSMO1, MSRB1, MT1G, MT1X, MT2A, MTUS1, MXRA7, NDUFV1, NEU1, NLRP2, NME7, NOSIP, NPC1,
NPC2, NQO2, OAT, OPTN, OSBPL8, OSTM1, PBXIP1, PCK1, PDE6D, PDPK1, PEG10, PIK3CD, PIP4K2C, PLA2G15, PLAT, PLD3, POLG2, POR, PRKAR2B, PRKCD, PRKCZ, PRSS3, PTGDS, PTGER4, PTPN1,
RAB11FIP1, RAB29, RABAC1, RAD9A, RECK, RIDA, RIMS3, RMC1, ROGDI, RPS6KA1, RTN2, RTN3, RUNX3, SC5D, SCPEP1, SEPHS2, SERPINB9, SGCE, SGK1, SIGIRR, SIX1, SLC12A2, SLC1A1, SLC25A44, SLC31A1,
SLC31A2, SLC9A6, SNAP23, SNRNP25, SPAG9, SPARC, SPINK2, SPTAN1, SRD5A1, SRGN, SRPX, STAB1, STK17A, STOM, STXBP1, TAX1BP1, TBPL1, TIMP3, TKTL1, TLE4, TM7SF2, TMEM50B, TPP1, TPST2, TRAPPC4,
TRIM36, TSPAN13, TUBA1A, TUBA4A, TUBB2A, TUBB2B, TUFT1, UCP2, VAMP1, VAMP7, VAT1, VCL, VNN1, WASHC4, WDR47, WDTC1, WFS1, WIPI1, YPEL5

Down-regulated or lower (246):
ADNP ADORA2B AK4 AKAP8 ALDH1A3 ALDH3A1 ALDH5A1 ALG5 ANP32B AQP9 ARL4A ASXL2 ATF1 ATF5 AUTS2 BCLAF1 BEX1 BUB1 C1S CA12 CASD1 CBR3 CCDC86 CCNA2 CCND1
CD200 CENPN CFI COMT CRYAB CTCF CTPS1 CTSO CYP1B1 CYP24A1 CYREN CYTIP DCLK1 DCTD DEK DENND2D DEPDC1 DKK1 DLC1 DUT ECPAS EMP3 EPCAM EREG ESR1
EXOSC8 F5 FANCL FBXW4 FKBP11 FOSL1 FOXM1 FXYD3 GABPB1 GABRP GAS2 GATAD1 GBE1 GCFC2 GPNMB GPX2 GRIA2 GSAP GSE1 GSTO1 GSTT1 GTF3A GTPBP8 GTSE1 HAS2
HDDC2 HDGF HGSNAT HMGB1 HMGB2 HNRNPAB HNRNPD HOXA10 HOXB2 ID4 IGFBP6 ING3 IRAK1 IVL JADE2 KEAP1 KHNYN KIF18B KIF20A KIF4A KLK10 KRT13 KRT14 KRT15 KRT19
KRT5 KRT6A LANCL2 LBP LMNB1 LOX LRRC41 LTF LY6D MANSC1 MAPK6 MCCC2 MCM5 MCTP1 MDK MET MICALL1 MLPH MRPL15 MRPL3 MRPS18B MYC MYO5C MZT2A NBN
NEIL3 NEK3 NETO2 NFE2L2 NFKB1 NFKBIA NIT2 NMI NMT1 NOL3 NRIP1 NSMAF NUP50 NUP62 OBSL1 OGFOD3 PARP2 PARVB PATZ1 PDGFC PERP PHIP PIGB PIR PLK1
PMF1 POGK POLE2 PON2 POSTN POU2AF1 PPFIBP2 PPP4R3A PRC1 PRR11 PRR7 PTPRZ1 PTX3 RAB25 RBM3 RBMX RCN1 REPIN1 REV1 RFC3 RIPK2 RNH1 RRS1 S100A2 S100A7
SALL1 SCAF8 SENP6 SERPINA1 SF3B3 SIAH2 SINHCAF SLC19A1 SLC25A15 SLC35F2 SLC39A8 SLC5A6 SLC7A1 SLC7A11 SLCO1B3 SMAD3 SORBS2 SORBS3 SOX17 SP3 SPAG7 SPC25 SPDEF SPR SPRR1A
SPRR3 SPRY2 SREK1 SRSF7 ST7 STAT6 STC2 STEAP1 STEAP3 SUMO3 SUV39H1 TACSTD2 TBC1D9 TBL1XR1 TCERG1 TFF1 TGIF1 TLK1 TM4SF1 TNFAIP6 TNFRSF17 TP53 TP63 TPBG TRIM29
TRIP13 TSKU TYMS UBE2C UBE2E3 UFC1 UMPS USP13 USP22 VEGFA VRK2 WEE1 XBP1 XPOT YWHAE ZBED1 ZBTB20 ZBTB38 ZC3H4 ZHX2 ZWINT

Gene set: Merck-Ketone
